# U2AF1 KD A549 HUMAN GSE66553 RNASEQ

Organism: Homo sapiens
Source: Enrichr library TF Perturbations Followed by Expression
Set type: genes differentially expressed after knockdown, knockout, mutation or overexpression of the named gene
Resource: http://www.ncbi.nlm.nih.gov/geo/

Up-regulated or higher (183):
CCND3, ARHGAP23, MDM2, MTSS2, ZFAND5, GCLM, RPS5, CAV1, CDKN1A, EIF4B, THBS1, GJA1, DHX15, SLC25A6, MTRNR2L1, PLK2, RPL27, FOSL2, TRIM28, TFRC, NAP1L1, MYEOV, RPL7, CAVIN1, RPS20,
CTSD, HSPD1, UCP2, FAT1, IGFBP3, CAV2, FADS1, RPL39, PTGR1, RPSA, RPS27A, MAP3K14, HNRNPA1, RPS13, RPL14, SRSF1, HMGCS1, RPS6, SRRM2, RPL15, RPL31, EIF4G2, ABHD2, RPS19, TXNRD1,
VDAC2, PPP1CB, EIF3C, TPM2, RPS15A, RAB10, YBX3, RPL17, RSRC2, NME2, EEF1A1, PTGES3, MT-ND6, SRSF3, AEN, CYCS, GPRC5A, HMOX1, FTH1, NME1-NME2, RTN4, ATP5F1B, NACA, ANKRD33B, B4GALT4,
PAPPA, RPS11, U2AF2, MT-ND5, TLCD4, RPL37A, RPS16, MAP1B, RPL6, PRDX3, BAX, DUSP5, FADS2, COL5A2, GPRC5B, RPL23A, JAG1, RPL13A, XPOT, TOMM20, HERC4, FN1, CCNG1, RPS29, MT-CYB,
MYADM, EIF1, HNRNPF, NT5C2, ACTR2, HSP90AB1, RPL5, MFGE8, ADAM10, PGAM4, UBFD1, COX7C, GPC1, ATP2A2, DDX17, SLC3A2, RPS4X, RPL34, TMBIM6, ATAD1, RPL8, DDX39B, SRSF5, TAF1D, AHNAK,
CLU, IGFBP4, LDHB, SET, PTBP1, HNRNPK, TRIO, RPS3A, RPS18, MAPRE1, UGDH, ESYT2, MT-ND3, EEF1D, PAPSS2, PHLDA1, STOM, TPT1, LAPTM4B, RPL29, RPLP2, CD44, DDX18, ABCC2, SLC22A5,
RPL9P8, SERPINE2, RPS8, TNFRSF10B, TCERG1, RBM39, PAWR, CNBP, HNRNPL, EEF1G, SMIM29, KPNB1, YWHAG, TMSB4X, IPO5, GFRA1, CRIM1, AJUBA, STAT3, DHX9, MTHFD2, RPS21, RPS23, RPS27L, RPS14,
TM4SF1, GLS2, ZNF207, SLC25A3, CS, EIF5A, HSP90B1, ACTG1

Down-regulated or lower (417):
ABR, ANP32E, MCFD2, SHKBP1, CAPNS1, TPI1, DDB1, PEG10, CAP1, SPAG5, ID2, PCBP2, AP2M1, SFPQ, CANX, NCOR2, USP5, TALDO1, TMSB10, ADCY8, MYL6, ITGA3, TAF15, HNRNPA3, LAMB1,
XRN2, NF1, USP40, LMNB1, TNFAIP2, SMARCC2, NUSAP1, PSMD8, HUWE1, SMARCA5, BUB1, DHFR, ABCC4, ABCC3, NUP88, GSTP1, RPS2, MTUS1, ID1, HSPH1, SPTBN1, PERP, HSPE1, EIF4G1, LAS1L,
STAT1, CHD4, HNRNPUL1, SUPT6H, JPT2, CCT7, AHNAK2, ENO1, CENPF, TUBA4A, CYP4F11, HMGB1, ANKRD52, RSPO3, CNOT1, FSTL1, COPA, SPINT2, MAT2A, CELSR1, SYNE2, RBM3, MT-ND4L, FAM91A1, CDC42BPB,
NTRK3, FLNA, ZMYND11, TPM4, PGK1, KARS1, HNRNPDL, MT-CO1, ADD2, SEPTIN9, ZFR, ANXA8L1, IQGAP1, TGM2, B4GALNT1, PMEPA1, PON2, FLOT2, CAPRIN1, TTC3, ALDH3B1, MUC5AC, EFTUD2, RPL26, EIF3K,
H1-0, HSPA9, TBCD, IPO9, MYH9, COL4A2, SHC1, TJP1, RPS17, BCLAF1, TK1, PSMD2, ANKRD11, NRP1, AKR1C3, MORF4L2, KRT7, TNS3, RPL4, PFKP, HDGF, DDX23, TUBB4B, PLBD2, YWHAE,
PFN2, G6PD, LDHA, MKI67, FLNB, GLG1, MYO19, P4HB, HSPA8, KIF20A, ACTN4, RPS3, EIF5B, PKM, SLC25A21, NUP210, SEC16A, RPLP0, MTCL1, SRPK1, STIP1, PLEC, MYO1E, UTP20, CSGALNACT1,
CMIP, EIF6, HNRNPU, PTMA, HSPA1A, AGRN, GALNT2, PA2G4, NOLC1, FBXO17, FTL, PTP4A1, NMT1, LRRFIP1, ATAD2, COPS3, BHLHE40, PPM1G, ALDH3A1, CAPN2, AKR1B10, HNRNPR, MORC4, PRDX1, MT-CO2,
SF3B2, NUCKS1, HSPA1B, OAS3, SLC7A5, HNRNPA2B1, CALU, SPAG9, CCDC88A, ITGB1, TSKU, PLS3, NUCLEOLIN, CD109, AHCYL1, YWHAQ, TESC, SLC7A11, MTPN, PGD, PFKFB3, ANXA2, XRCC5, PRRC2A, SERPINE1,
COL18A1, MYO5A, BICC1, HSP90AA1, BLTP2, PRRC2C, BCAT2, CKAP5, ECE1, VIM, ANXA1, SLC6A6, FLII, GAPDH, MYBL2, CALM3, EPAS1, MT-ND4, EEF2, TOP2B, MT-ND2, TPR, BSG, MRC2, NIBAN2,
CA12, TSR1, MT-ATP8, SNRNP200, TSPAN14, ACTN1, IGF1R, MYOF, PRKDC, DDX46, RPS24, USP9X, EIF3D, ID3, TUBB2A, MYO10, MATR3, TGFBR2, RPL35, PDIA3, PBX1, HERC2, TAGLN2, AKR1C2, MET,
SMC4, PDE4D, KYNU, USP34, PTP4A2, NUP160, TOP2A, NPTX1, MYL12B, ERLIN1, ASPH, BPNT2, HNRNPH3, BIRC6, MTRNR2L12, SEPTIN6, RPL11, LTBP4, GIGYF2, CYP24A1, RRM1, ACACA, VCL, PCDH9, WWC1,
PDLIM5, RDX, TBC1D9B, H3-3B, RPL23AP42, DYNC1H1, UBC, EIF4H, TLN1, MYO18A, WNK1, PTMS, EPHB2, PARN, MSN, VDAC1, S100A11, MDH1, TEX261, MALL, ST13, SLC38A10, CHD3, PDZD8, VCP,
HNRNPD, ERGIC1, GANAB, HSPG2, CSRP1, ADAM9, CCT3, NQO1, MT-CO3, AP2B1, MCM4, ALDH1A1, AHSA1, AXL, TPX2, LPCAT1, EPB41L2, ACTB, MID1, SEMA3C, NCAPD2, MAP7, PRC1, HOMER2, GCN1,
LAMA5, KRT81, MPRIP, EIF3B, GPD2, TUBA1B, CCT2, FUS, FANCI, AMIGO2, TNS4, GALNT10, CCT5, DDX1, PITRM1, SURF4, HSPA5, CSE1L, ITPR3, CSNK2A2, RAD50, COL4A1, B2M, ANXA4, NCAPH,
RNF213, PAPOLA, MTATP6P1, RBMX, HDLBP, RPS27, KIF11, CALR, B4GALT1, PDXK, ECPAS, RANBP2, ACADVL, KIF3C, KRT8, ANTXR1, BZW1, EPHX1, PSIP1, IPO4, SPTAN1, RUVBL2, MYH10, DDX3X, RRM2,
ASPM, DMXL2, SEC23A, DCTN1, ANLN, ZBTB38, ALDH3A2, KRT80, HIF1A, HADHA, CTBP2, GGT1, ACLY, LIMCH1, UBR4, TGFBI, VCAN, CTNND1, OLA1, PARP1, MLEC, FGFR1, ITGB4, AFF4, CPLX2,
TUBA1C, ILF3, MED29, FKBP1A, EWSR1, ATIC, SMC1A, PFN1, POLD2, DNMT1, KRT18, ROCK2, PDIA6, AKR1C1, SRC, CTNNA1, UBE3C

Study: GSE66553
